Organism: Homo sapiens
Source: Enrichr library RNAseq Automatic GEO Signatures Human
Set type: genes differentially expressed between conditions of a GEO RNA-seq study

Up-regulated or higher (250):
ABCG2, ABHD10, AC009950.1, AC024937.6, ACAD11, ADD2, ADM, AGR2, AK5, ALPK2, ANKRD1, ANO6, ANXA3, APLP1, ARFGAP3, ARFGEF3, ARHGAP24, ARHGAP29, ARHGEF28, ARID5B, ARSJ, ATG4A, ATP10A, ATP2C1, ATP5F1AP10,
ATP6AP1L, ATRNL1, BBS10, BDNF, BIRC3, BMPR1B, BRSK1, BTBD10, C12orf75, C5, CA8, CACNA1D, CACNA1H, CAV1, CAV2, CCDC198, CCDC7, CCL2, CCN1, CCNJL, CDH2, CEND1, CFH, CHD5, CHIC1,
CLDN1, CLDN16, CNKSR2, COL12A1, COL27A1, COL7A1, CORO1C, COTL1, CPNE7, CREB5, CYFIP2, CYRIB, DCDC2, DCLK2, DDX10, DLG4, DNAJC12, DRD1, DSTN, DUSP8P1, DYNC2H1, EDA2R, EEF1A2, EFNA5, ELOVL7,
EPB41L5, EPDR1, EREG, ETS1, EYA4, F2RL1, F2RL2, F5, FAT3, FAT4, FBN1, FGF2, FGG, FJX1, FOSL1, FRA10AC1, FRAS1, FRMD6, FSD1, FST, GADD45A, GALNT10, GALNT16, GATA3, GNAI1,
GNG12, GPRC5B, GTF2IP20, HABP4, HAS3, HLX, HMGA2, HPGD, HSPB8, IDS, IFT57, IL12A, INA, INHBB, ITGA2, KCNH1, KIF5C, KLHL29, KLHL4, KLHL5, LACTB2, LHFPL2, LIMA1, LRRC49, LYPD1,
LYRM1, MACF1, MAFF, MAP2, MAP3K12, MAP9, MAPRE3, MARCKS, MCRIP1, MFGE8, MFHAS1, MICAL2, MITF, MLLT3, MMP7, MSC, MYNN, NAV3, NBPF8, NFIB, NIPAL4, NPW, NR5A2, NRCAM, NRG1,
NRP1, NTN4, NTRK3, NXN, OCLN, OGFRL1, OPTN, P3H2, PAWR, PCDH9, PCDHGA2, PDE1C, PDGFB, PDLIM3, PLCB4, PLD5, PLEKHH2, PLK2, PPARG, PPP1R15A, PPP2R5B, PPT2-EGFL8, PRICKLE2, PRKCH, PSG4,
PTCH1, PTGS2, PTHLH, PTPN13, QPCT, RAB39B, RASSF9, RFX3, RGL1, RNF145, ROR1, RP11-159D12.5, RP11-201K10.3, RP11-241F15.9, RP11-468E2.2, RP5-1187M17.10, RPS4Y1, RTEL1P1, SAMD5, SCFD1, SDC2, SELENOT, SEMA3E, SGTB, SH2D5,
SH3RF1, SHH, SLC17A5, SLC35D2, SLFN5, SMIM13, SNAP91, SNTB1, SPIRE1, SPP1, SPRY2, SRGAP1, STAC, STK17A, STK32B, STOM, SYBU, SYNE1, SYT1, SYTL2, TAF9, TDH, TGFB1I1, TGFB2, THSD7A,
TIPARP, TLE1, TMEM156, TMEM59L, TMEM65, TPM2, TRAM1, TRIML2, TRPA1, TSPAN15, TUBA1A, UBASH3B, UBE2W, UCN2, UGCG, UNC5C, XAGE1A, XAGE1B, YME1L1, ZBED11, ZNF229, ZNF462, ZNF655, ZNF883, ZNG1F

Down-regulated or lower (250):
ABCB6, ABHD2, ADARB1, ADCY3, ADSS1, ALDH3A1, ALDH3B1, ALX4, ALYREF, ANGPTL4, ANKS6, ARHGEF19, ARHGEF4, ARL4C, ARRDC2, ARSG, B3GNT3, B4GALT1, BAG1, BAMBI, BCAR3, BCL2L2, BEGAIN, BMP2, BZW1P2,
C11orf86, C1orf116, C1QTNF6, CACNG6, CAMK2N1, CAPG, CASP9, CBX2, CCDC57, CCN5, CCNB1, CDC42BPG, CDCA7L, CEACAM6, CENPV, CEP72, CHL1, CKMT1B, CLMB, CLMP, COL8A1, COXFA4L3, CPA4, CPLX2, CRB1,
CRB3, CRTC3, CUX1, DENND1C, DENND2B, DGCR5, DLX4, DMKN, DNER, DUSP16, E2F2, EDAR, EFNA1, EMP2, ERGIC1, EVA1C, EXO1, EZR, FARP2, FCGBP, FDX1, FERMT1, FLVCR1, FLVCR2, FOXC1,
FSTL4, FURIN, FZD7, GABRA5, GADD45B, GGT5, GINS4, GLP2R, GPR20, GRAMD1B, GRK5, HDAC4, HJURP, HMG20B, HYAL1, ID1, ID4, IFITM2, IGFBP7, IGFL1P1, IGSF3, ILF2, INTS1, ITGB2, ITGB4,
ITPR1, ITPRIP, KAZALD1, KCNK3, KIAA1549L, KIT, KLF13, KLF4, KRT19, KSR1, LAMB3, LAMC3, LENG9, LINC03040, LRATD2, LRFN4, LRP8, LTB4R2, LTBP2, MAPK4, MARVELD1, MCM4, MCM6, MEGF6, MEPCE,
MFSD12, MICALL2, MIPEP, MIR9-1HG, MKNK1, MN1, MREG, MSLN, MST1R, MUC16, MUC5B, MYO15B, MYO1D, NCAPH, NID2, NNMT, NPTX1, NR4A1, NR4A2, NR4A3, NUDT18, OAS1, OBSCN, ORC1, PAK4,
PAQR4, PASK, PBX1, PC, PCOLCE2, PCSK9, PDK4, PIGL, PIP5K1C, PITX1, PLAU, PLPP3, PLXND1, PMEPA1, PPP1R3C, PPP4R1, PSD4, PTGES, PTPRS, PVRIG2P, RAB31, RASA3, RASAL1, RASSF10, RCOR1,
RECQL4, RFT1, RHOB, RHOBTB2, RHOD, RHOF, RIMBP3C, RIMKLB, RNF157, RP11-347C12.3, RP11-407N17.3, RP11-432M8.8, RPH3AL, RREB1, RTN4RL2, SACK1A, SACK1D, SACK1H, SAMD11, SAPCD2, SCARA5, SEMA3B, SEMA3F, SERINC2, SERINC5,
SERPINE2, SFN, SGK1, SLC16A3, SLC16A6, SLC25A10, SLC2A8, SLC30A1, SLC33A2, SLC37A4, SLC43A2, SLC6A17, SLC8B1, SLCO4A1, SMAD6, SNUPN, SP8, SPAG5, SPC25, SPTBN2, STC1, STMN3, SYNPO, SYT12, TCF3,
TCF7, TEKTIP1, TGM2, THBD, TJP3, TMCO4, TMEM37, TMEM54, TNS4, TOB1, TOP6BL, TRIM29, TRIOBP, TSC22D1, TSSK2, TST, TUBB4B, TWIST2, UBXN10, USH1C, VAMP8, VPS33A, ZFP36L2, ZNF275, ZNF618

Set: Exploring Ilf2 Regulatory Next-Generation GSE126475 1
Study: GSE126475
